Organism: Homo sapiens
Source: Harmonizome dataset CMAP Signatures of Differentially Expressed Genes for Small Molecules
Set type: small molecule perturbation
Association: gene-small molecule associations by differential expression of gene following small molecule perturbation
Measurement: gene expression by microarray

Increased expression (97):
- ABCC2 (ATP binding cassette subfamily C member 2)
- ACTN2 (actinin alpha 2)
- ADAM22 (ADAM metallopeptidase domain 22)
- ADAM8 (ADAM metallopeptidase domain 8)
- AJAP1 (adherens junctions associated protein 1)
- APC (APC regulator of Wnt signaling pathway)
- ASPHD1 (aspartate beta-hydroxylase domain containing 1)
- ASTN1 (astrotactin 1)
- ATF6B (activating transcription factor 6 beta)
- BATF3 (basic leucine zipper ATF-like transcription factor 3)
- BBS9 (Bardet-Biedl syndrome 9)
- BMP1 (bone morphogenetic protein 1)
- CEP164 (centrosomal protein 164)
- CHRD (chordin)
- CHRNE (cholinergic receptor nicotinic epsilon subunit)
- CLDN17 (claudin 17)
- COX6A2 (cytochrome c oxidase subunit 6A2)
- CYP26A1 (cytochrome P450 family 26 subfamily A member 1)
- DIO2 (iodothyronine deiodinase 2)
- DNALI1 (dynein axonemal light intermediate chain 1)
- DYNC1LI2 (dynein cytoplasmic 1 light intermediate chain 2)
- ENPP2 (ectonucleotide pyrophosphatase/phosphodiesterase 2)
- EPHX2 (epoxide hydrolase 2)
- ERC1 (ELKS/RAB6-interacting/CAST family member 1)
- FAM30A (family with sequence similarity 30 member A)
- FGF9 (fibroblast growth factor 9)
- FGFR4 (fibroblast growth factor receptor 4)
- FHL1 (four and a half LIM domains 1)
- GAL (galanin and GMAP prepropeptide)
- GALK1 (galactokinase 1)
- GPR137 (G protein-coupled receptor 137)
- GPR87 (G protein-coupled receptor 87)
- GRM8 (glutamate metabotropic receptor 8)
- GSTA4 (glutathione S-transferase alpha 4)
- H1-4 (H1.4 linker histone, cluster member)
- HAAO (3-hydroxyanthranilate 3,4-dioxygenase)
- HPS4 (HPS4 biogenesis of lysosomal organelles complex 3 subunit 2)
- IRS2 (insulin receptor substrate 2)
- KCNN1 (potassium calcium-activated channel subfamily N member 1)
- KEL (Kell metallo-endopeptidase (Kell blood group))
- LPCAT4 (lysophosphatidylcholine acyltransferase 4)
- LTBP2 (latent transforming growth factor beta binding protein 2)
- LUZP1 (leucine zipper protein 1)
- ME1 (malic enzyme 1)
- MED25 (mediator complex subunit 25)
- MMP26 (matrix metallopeptidase 26)
- MOGAT2 (monoacylglycerol O-acyltransferase 2)
- MX1 (MX dynamin like GTPase 1)
- MYO9B (myosin IXB)
- NBEAL2 (neurobeachin like 2)
- NEUROD4 (neuronal differentiation 4)
- PATZ1 (POZ/BTB and AT hook containing zinc finger 1)
- PDE6C (phosphodiesterase 6C)
- PDPN (podoplanin)
- PEX10 (peroxisomal biogenesis factor 10)
- PHEX (phosphate regulating endopeptidase X-linked)
- PITX1 (paired like homeodomain 1)
- PLEKHO2 (pleckstrin homology domain containing O2)
- POFUT1 (protein O-fucosyltransferase 1)
- PRLR (prolactin receptor)
- PSG3 (pregnancy specific beta-1-glycoprotein 3)
- PSG9 (pregnancy specific beta-1-glycoprotein 9)
- QKI (QKI, KH domain containing RNA binding)
- RASGRP2 (RAS guanyl releasing protein 2)
- RASSF2 (Ras association domain family member 2)
- RASSF9 (Ras association domain family member 9)
- RPL7 (ribosomal protein L7)
- RPS6KA2 (ribosomal protein S6 kinase A2)
- RS1 (retinoschisin 1)
- RUFY3 (RUN and FYVE domain containing 3)
- SCGB1D1 (secretoglobin family 1D member 1)
- SCN11A (sodium voltage-gated channel alpha subunit 11)
- SEZ6L (seizure related 6 homolog like)
- SH3BP2 (SH3 domain binding protein 2)
- SIRT3 (sirtuin 3)
- SLAMF8 (SLAM family member 8)
- SLC12A4 (solute carrier family 12 member 4)
- SLC2A5 (solute carrier family 2 member 5)
- SLC35C1 (solute carrier family 35 member C1)
- SLC47A1 (solute carrier family 47 member 1)
- SMPD2 (sphingomyelin phosphodiesterase 2)
- SOX15 (SRY-box transcription factor 15)
- SPATA1 (spermatogenesis associated 1)
- STIM1 (stromal interaction molecule 1)
- TAOK2 (TAO kinase 2)
- TBC1D22A (TBC1 domain family member 22A)
- TCP11L1 (t-complex 11 like 1)
- TET3 (tet methylcytosine dioxygenase 3)
- THNSL2 (threonine synthase like 2)
- TMEM259 (transmembrane protein 259)
- TMEM63A (transmembrane protein 63A)
- TTLL1 (TTL family tubulin polyglutamylase complex subunit L1)
- TTLL3 (tubulin tyrosine ligase like 3)
- UNC119 (unc-119 lipid binding chaperone)
- UTP14A (UTP14A small subunit processome component)
- VIM (vimentin)
- ZFPL1 (zinc finger protein like 1)

Decreased expression (99):
- AHDC1 (AT-hook DNA binding motif containing 1)
- APBB3 (amyloid beta precursor protein binding family B member 3)
- ARHGEF10L (Rho guanine nucleotide exchange factor 10 like)
- ARID4A (AT-rich interaction domain 4A)
- ATP8B2 (ATPase phospholipid transporting 8B2)
- AXIN1 (axin 1)
- BAHCC1 (BAH domain and coiled-coil containing 1)
- BAK1 (BCL2 antagonist/killer 1)
- BIRC7 (baculoviral IAP repeat containing 7)
- CALCOCO1 (calcium binding and coiled-coil domain 1)
- CCNJ (cyclin J)
- CCNL2 (cyclin L2)
- CENPO (centromere protein O)
- CHST10 (carbohydrate sulfotransferase 10)
- CNR2 (cannabinoid receptor 2)
- CRADD (CARD and death domain containing adaptor protein)
- CTNNBIP1 (catenin beta interacting protein 1)
- CXADR (CXADR cell adhesion molecule)
- DCTN4 (dynactin subunit 4)
- DNAJB2 (DnaJ heat shock protein family (Hsp40) member B2)
- EDAR (ectodysplasin A receptor)
- EEF2KMT (eukaryotic elongation factor 2 lysine methyltransferase)
- EML4 (EMAP like 4)
- FBXW7 (F-box and WD repeat domain containing 7)
- FLCN (folliculin)
- FMO4 (flavin containing dimethylaniline monoxygenase 4)
- FOXRED2 (FAD dependent oxidoreductase domain containing 2)
- GAN (gigaxonin)
- GFOD1 (Gfo/Idh/MocA-like oxidoreductase domain containing 1)
- GPATCH2L (G-patch domain containing 2 like)
- GTF2A1 (general transcription factor IIA subunit 1)
- H2AC16 (H2A clustered histone 16)
- H2BC10 (H2B clustered histone 10)
- H2BC11 (H2B clustered histone 11)
- HGSNAT (heparan-alpha-glucosaminide N-acetyltransferase)
- HPSE (heparanase)
- IFNAR1 (interferon alpha and beta receptor subunit 1)
- ITPKC (inositol-trisphosphate 3-kinase C)
- KCNF1 (potassium voltage-gated channel modifier subfamily F member 1)
- KDM5C (lysine demethylase 5C)
- KIAA0753 (KIAA0753)
- KIF18A (kinesin family member 18A)
- KLF11 (KLF transcription factor 11)
- KLK5 (kallikrein related peptidase 5)
- KREMEN2 (kringle containing transmembrane protein 2)
- KRI1 (KRI1 homolog)
- LPXN (leupaxin)
- LRP5 (LDL receptor related protein 5)
- LRP5L (LDL receptor related protein 5 like (pseudogene))
- LRRC20 (leucine rich repeat containing 20)
- LZTR1 (leucine zipper like post translational regulator 1)
- MAN2C1 (mannosidase alpha class 2C member 1)
- MAP9 (microtubule associated protein 9)
- MAPKBP1 (mitogen-activated protein kinase binding protein 1)
- MBOAT2 (membrane bound glycerophospholipid O-acyltransferase 2)
- MFSD11 (major facilitator superfamily domain containing 11)
- MSI1 (musashi RNA binding protein 1)
- MTMR12 (myotubularin related protein 12)
- NDST2 (N-deacetylase and N-sulfotransferase 2)
- NHEJ1 (non-homologous end joining factor 1)
- NPFFR1 (neuropeptide FF receptor 1)
- NPY5R (neuropeptide Y receptor Y5)
- OPN3 (opsin 3)
- PADI1 (peptidyl arginine deiminase 1)
- PIK3R5 (phosphoinositide-3-kinase regulatory subunit 5)
- PLEKHM2 (pleckstrin homology and RUN domain containing M2)
- PLEKHO1 (pleckstrin homology domain containing O1)
- POLR3D (RNA polymerase III subunit D)
- PREX2 (phosphatidylinositol-3,4,5-trisphosphate dependent Rac exchange factor 2)
- RFTN1 (raftlin, lipid raft linker 1)
- RHBDF2 (rhomboid 5 homolog 2)
- RPL23AP32 (ribosomal protein L23a pseudogene 32)
- RWDD3 (RWD domain containing 3)
- SCAI (suppressor of cancer cell invasion)
- SCAMP4 (secretory carrier membrane protein 4)
- SCGB2A2 (secretoglobin family 2A member 2)
- SCN1B (sodium voltage-gated channel beta subunit 1)
- SETMAR (SET and mariner transposase domain methyltransferase)
- SIRT6 (sirtuin 6)
- SLC44A1 (solute carrier family 44 member 1)
- SNHG20 (small nucleolar RNA host gene 20)
- SP140L (SP140 like nuclear body protein)
- SPIDR (scaffold protein involved in DNA repair)
- SPINT1 (serine peptidase inhibitor, Kunitz type 1)
- ST3GAL1 (ST3 beta-galactoside alpha-2,3-sialyltransferase 1)
- TMEM45A (transmembrane protein 45A)
- TNFSF9 (TNF superfamily member 9)
- UAP1L1 (UDP-N-acetylglucosamine pyrophosphorylase 1 like 1)
- UGGT2 (UDP-glucose glycoprotein glucosyltransferase 2)
- USP21 (ubiquitin specific peptidase 21)
- VAV1 (vav guanine nucleotide exchange factor 1)
- VAX2 (ventral anterior homeobox 2)
- VGF (VGF nerve growth factor inducible)
- ZCWPW1 (zinc finger CW-type and PWWP domain containing 1)
- ZNF205 (zinc finger protein 205)
- ZNF442 (zinc finger protein 442)
- ZNF571 (zinc finger protein 571)
- ZNF8 (zinc finger protein 8)
- ZSCAN31 (zinc finger and SCAN domain containing 31)

Set: enilconazole-5538
